Organism: Homo sapiens
Source: Enrichr library LINCS L1000 Chem Pert
Set type: genes differentially expressed after treatment with a drug or compound
Resource: https://clue.io/

Up-regulated or higher (138):
ACKR4 ACOX1 ADD3 ADIPOR1 AHCYL2 AKAP8L ANK1 AOX1 AP3D1 APBB2 APMAP APOC4 APOE APPBP2 ARHGAP28 ARHGEF18 ARNT ARSD ASGR2 ATP6AP2 ATXN2L BAP1 BCL7C BEST2 BHMT2
BIN3 BMP15 BRCA2 C11orf71 CA12 CA4 CACNA1D CALCRL CALD1 CALU CAMK2B CCDC59 CCHCR1 CCNA1 CCNA2 CCND1 CCND2 CD58 CDK10 CDK13 CEACAM1 CFH CHERP CHRD CHRDL1
CLCN7 CLDN18 COCH COL1A1 COL6A3 COPS7B COPS8 CORO1A CPB2 CPNE6 CREG1 CRISP1 CYP39A1 DCTD DHRS12 DPM2 DR1 DSG2 DST DSTNP2 ECEL1 EDA EI24 ELK1 EPB41L1
EPHB2 ERBB3 FAM174C FSHB GADD45A GGA2 GNAI3 GNAQ GOLGA1 GSC2 GTF2E2 H2AZ2 HDAC6 HLA-DRA IDH3B ITGB4 KCND2 L1CAM LAMA3 LAP3 MARS1 MEIS3P1 MPIG6B MYNN NAXD
NFKB2 NOTCH1 NOX4 NPC1 OGFOD3 OGFRL1 PAGR1 PATJ PGM1 PIN1P1 PNP POU5F1P4 PPP6R1 PRCP PTGES REX1BD SLC5A6 SMC1A SPP1 SRCAP SSBP2 TAF7L TCP10L3 TCP11L1 TFPI
TLL2 TMEM230 TMEM97 VCAM1 WASHC3 ZNF813 ZNF814 ZNF816 ZNF91 ZWILCH ZWINT ZXDB ZXDC

Down-regulated or lower (153):
POLD4, TBC1D1, AKAP9, MYL9, GPAA1, ACSBG1, TRAPPC6A, STAT5B, ALX3, ALG12, ATRAID, CCL5, FOSL1, ALMS1, SH3BP5, DBP, PCMT1, GTPBP4, DEGS1, CD63, ASGR1, CD47, ATP6V1D, PCLAF, CHRNG,
BTN3A1, GMFG, LINC00574, B3GALT1, ARHGAP25, PHGDH, CAD, FDFT1, BBIP1, AKT3, DMAC2L, FHL1, KNG1, ACTR5, ALDH3B1, ATF4, OXCT1, CYP1A1, ARHGEF3, ARHGAP33, HNRNPH2, ANKRD12, AIMP2, GFI1B, AP1M2,
EVI2B, NUP133, ANKRD27, CTAG2, ACVR1, CENPE, EPRS1, ACTR2, CCL17, CSPG5, CTSE, EED, AURKA, MYBL2, VPS72, ELF4, ASMT, KNL1, DICER1, BICD2, APEH, CHL1, SNHG32, TOP2A, CNOT7,
RFX5, CDV3, GPR161, EHMT1, GTF2A1, GRIN1, ZC2HC1C, CALML3, AGER, SGF29, NPRL2, NALF2, CACNB1, DDX43, HNRNPH3, HLA-DRA, ARID4B, BLCAP, DAXX, ILK, HROB, CASP10, IFT81, INTS15, CBX3,
BMP7, HMG20B, HBB, RFC2, TMCO1, GPR65, FBXO11, CRYZ, DCAF6, DCAF7, UGDH, FERMT2, HLA-DMA, FOXD2, ATP2A3, AASDHPPT, RITA1, NPRL3, GABRR2, LYRM1, DCK, LINC01565, ZNF395, RAC2, COL10A1,
ADD3, NUDT21, JPT2, RPN1, DENR, TCERG1, IFNA14, FBLN2, FEV, CDKN1C, ALOX5AP, HILPDA, AMH, SMAD3, ASIC2, AFF1, CALY, FAM13A, GORASP2, BMP5, MVB12B, HOOK1, RECK, CDKL5, GPATCH3,
DUSP4, UTP25, ADCY1

Gene list: CPD001 PC3 24H-trichostatin a-10.0
